Gene list: LJP006 A375 24H-HG-6-64-01-3.33
Species: Homo sapiens
Database: Enrichr library LINCS L1000 Chem Pert
Set type: genes differentially expressed after treatment with a drug or compound
Resource: https://clue.io/

Up-regulated or higher (122):
DIAPH2, SELENBP1, SPON2, MINDY1, MZF1, OGT, SPP1, C1RL, SLC7A7, DDIT3, NNT, SLC7A11, VEGFA, AHNAK, IGHM, TXNIP, NME3, CTSK, GSDMB, THBS3, KDM5B, CBLB, PBX1, HERPUD1, KLHL24,
NUPR1, TNNC1, GPNMB, COL11A1, SERPINF1, LGALS8, NPIPB3, CELF2, CD55, TPD52L1, TMEM135, EFNA1, RARRES1, LTBP3, FCGBP, WDR45, RABAC1, SULF1, ADCY9, SPATA20, MXRA5, CFB, APOD, MTMR11, LETMD1,
LCN2, CARS1, CCPG1, NFIL3, MXI1, NOL3, MAGED2, RPL31, DCN, FBLN1, HLA-E, CFD, RHOV, SULT1A1, PYCARD, HMOX1, PROS1, IGBP1, ASS1, ST6GALNAC2, FOXO4, DGLUCY, ASNS, SPG11, PDZK1IP1,
IFRD1, CBS, CRYAB, ATF4, GRN, DOK5, AOPEP, PCK2, MEF2C, SLC35E2B, GLUL, ORAI3, OSR2, MVP, WIPI1, MAN1A1, ECI1, GLS, PBXIP1, CRABP2, NEB, SIDT2, VAT1, H2BC5, SLC67A1,
SLC6A8, EPHA3, MTSS1, RHOQ, GAS1, GAS6, TSC22D3, PYCR1, PRUNE2, DLD, GUSBP3, LAMB2, SLC2A3, HCFC1R1, PDCD4, TPP1, NEAT1, GAB2, IGKC, GSN, AARS1, ANXA4

Down-regulated or lower (173):
YKT6, IGFBP7, PHLDA1, VRK1, CXCL14, NUSAP1, IGFBP3, PTMA, SUV39H1, TMSB15A, STMN1, HAT1, H2AX, MCM6, EIF4E, AURKB, LSM3, UBE2C, TFAP2B, DTL, CDKN3, SNRPD1, TPRKB, TOP2A, CEMIP2,
NOLC1, PBK, GNAS, S100A8, MCM2, CXCL1, SFN, DNAJA1, TUBG1, LMNB2, ATAD2, GINS2, DHRS2, DUSP6, MCM4, TRA2B, TM4SF1, EXOSC9, CENPN, TXN, PSMA2, SRM, TPX2, BIRC5, NME1,
CENPU, SNRPG, FOSL1, JPT1, CDK1, POLR3K, CEP55, CENPA, MCM3, TUBB4B, RFC3, ECT2, GLIPR1, ASPM, S100A9, PPIF, DKK1, ANO1, GPRC5A, ARHGDIB, MCM10, FABP5, RPA3, SRSF2, LMNB1,
CCNA2, ALDH1A3, IER3, AMD1, CDC6, CKS2, RFC4, SRSF3, DNAJC9, CBFB, SPRR3, PFKP, ODC1, MYBL1, LIG1, TYMS, SLC20A1, ACOT7, ADI1, NETO2, NEK2, FABP7, CDCA4, PAICS, SRSF7,
ELK3, HMGB2, GGH, DLGAP5, HSP90AA1, SPARCL1, UBE2N, RFC5, GINS1, PSMD14, RGS4, SPARC, EPHA2, PLK1, MT2A, CTNNAL1, CDC20, HSPH1, NPY, ANP32E, RAD54B, CKS1B, CENPF, POLE2, RAD51C,
TACC3, PHLDA2, SNRPB, RRM2, SHCBP1, HSPA14, HSPA1A, CCND1, AK4, PNP, PCLAF, CD24, TACSTD2, NCAPG, KIF20A, EZH2, CDC25A, MGLL, MCM5, STK17A, RGS5, EFHD2, CSRP2, FEN1, KIF18B,
TFDP1, RFC2, AURKA, F3, PCNA, TRIP13, MKI67, MELK, TMPO, HPRT1, SPDL1, ASF1B, BUB1, SMC4, SLC16A3, NCAPG2, UBE2S, HJURP, KIF14, ZWINT, MAD2L1, SMC2, S100A2
